CPC005 A549 24H-methoxsalen-10.0
Homo sapiens, Enrichr library LINCS L1000 Chem Pert

Set type: genes differentially expressed after treatment with a drug or compound
Resource: https://clue.io/

Up-regulated or higher (116):
ABCB6 ABHD6 ADCYAP1 ARHGEF3 ARMH3 ARSD ATP1B1 ATP6V0A1 BMP3 CAST CBX3 CD4 CDC42EP1 CDC42EP4 CEBPZ CEP76 COMMD8 COPS8 CPOX CTNNAL1 CTSE CXCR5 CYP1A2 CYP2E1 DICER1
DNMT1 DPM2 EPHX2 EXOSC4 FBXO24 FERMT2 FOXC2 FOXM1 FSD1 GMFB GNAT1 GULP1 HLA-F-AS1 HOMER2 HSPA4 HUNK HUS1 IER3 IGHM IGHMBP2 IL13RA1 IL16 IL22RA1 IMPDH1 IMPG1
INO80B IPO9 ISL1 ITGA4 ITGB1BP1 ITGB5 ITIH4 ITPR1 KARS1 KAT8 KCNJ13 KCNJ14 KCNMA1 KCNS1 KDM4A KIR3DL1 LAMP2 LRPAP1 MAP4K5 MOCS2 MOG MPP3 MPZL1 NFE2L1 NRF1
NRXN2 NRXN3 NUDT9 NUP210 P2RY13 PAFAH1B1 PCBD1 PCNA PDGFRL PLPBP PNOC PPFIBP2 PPP1R9A PRKX PRNP PRPF18 PRR14 RNF167 RPAIN SFRP1 SNX11 STK17A TAFAZZIN TAPBPL TBC1D15
TCP10L3 TCP11L1 TJAP1 TM6SF1 TOMM34 TPSB2 TUBB3 TXNRD1 UBR7 UGDH ULK2 WNT6 WSB1 XPNPEP1 YRDC ZNF407

Down-regulated or lower (95):
LST1 GAPDH ATP6V1D CASKIN2 AGBL2 CEP135 BMP8A USP14 CHRNG ATXN10 ZMIZ1 ESS2 NTRK2 CASP2 RALGDS CCNF ZNF91 EVA1B CLPP NOP14-AS1 CCL5 CCDC121 ZNF821 HS2ST1 CAV2
HEBP1 ALX3 AP1M2 DRD1 ARHGEF2 CNGB1 PMAIP1 FOXJ3 ABCF3 WIPI1 DICER1 PLEKHJ1 ART3 DLEC1 EPB41L1 CLEC4M ABHD2 CADM4 CDK1 XBP1 AKIRIN2-AS1 CD47 QTGAL HLTF CCL22
CLDN7 NIBAN1 B3GALT2 CDKN1C B3GALT1 CREB3L1 BCLAF1 DNAJB6 DKK3 BGN CPS1 FEN1 EHD1 AMDHD2 ZNF862 HLF CFLAR NXT1 TIMELESS CAT ADCY2 EHMT1 C6orf62 SMAD3 FAM13A
C10orf95 NOL7 ERBB3 GUCY1B1 ZNF83 HES1 BAHD1 EML3 ARHGAP25 CETN3 ATF4 APOC2 ZNF287 CIB2 EPRS1 PRL BTC COLEC11 TMEM267 PIN1P1
